# BRD-K00611112

Organism: Homo sapiens
Source: Harmonizome dataset LINCS L1000 CMAP Chemical Perturbation Consensus Signatures
Set type: small molecule perturbation
Association: gene-small molecule associations by differential expression of gene following small molecule perturbation
Measurement: gene expression by L1000 assay

Increased expression (311):
DESI1, DGKB, PCDHA2, FPR2, PKD1, MORC1, NIT1, KCNB1, TMEM186, TCEAL2, TLR8, UPF2, MROH9, POLR3B, IL17A, KCNN2, ZNF81, SEMG2, FOXA1, CEP72, NIN, ZNF214, POLR1F, IDO1, MACROH2A1,
FKBP15, SRRM1, FAM13C, TAS2R16, MGAM, CASC3, RIPOR2, NR0B1, ZNF232, RAD21L1, ZNF287, TBCB, MAGIX, GPATCH1, SLCO1B3, FGF7, CTAGE1, XRCC6, LASP1, FAM20B, LCOR, PADI4, DPM3, CYP7A1, BAIAP2L2,
ADAMTS20, HDHD5, CCL7, SLC30A4, PAX4, EIF3D, NSUN7, ERBB4, LRP6, ENOX2, PIAS4, CADPS, SMTN, DFFB, PDZRN4, KNL1, FOLH1B, WASHC5, MSL1, RFPL1, MIA2, PDS5B, RBFOX2, ADRA1D, ST18,
CXCL9, NLRP3, POLDIP3, NUMB, RAB23, SLC27A5, DHRS1, ZNF407, ADA, ZNF345, RPP38, RFX7, CDH9, TCF20, MYLK, ZNF302, PDE10A, IFNA8, HAUS6, IMPG1, TXNL4B, RAG1, ZNF280D, CYLC2, MCF2L2,
LPA, FBXO28, RIT2, NMBR, LDLRAD4, GNRHR, ECM2, DPY19L2P2, WASF3, ADAM7, OR6A2, LRRC15, THNSL1, PAFAH1B1, TRMT44, ZNF34, MEST, CD300C, GGA1, NAA50, REPIN1, RAB26, GNPDA1, GLT8D1, ARHGAP6,
SCARF1, CYP39A1, GP6, METTL22, ZNF674, CFAP68, ATP5F1B, THPO, SYN3, CCND1, GZMK, SHISAL1, MRPL4, GBP1, CAMTA1, FAM169A, KIAA0586, ZNF668, TNRC6B, SLC6A1, SRSF4, MFSD1, MAN1A2, MAP4K5, TRIM27,
PLCB4, ZSCAN31, SLC25A17, CNKSR2, RPL39, AMPD2, KMT5B, TNFAIP1, MGAT4C, PHOX2A, FBXL5, APOBEC3A, RIMS1, CFL1, FAM204A, TEX12, CRMP1, DNAJC28, PGM1, ST3GAL6, CPA1, LRRC14, ELF2, PPWD1, RAB1B,
DSP, PID1, CCR1, AOAH, ATP5F1A, SRPK2, TCEAL4, DNASE2B, SPICE1, MED20, ZNF154, RARS1, APC, ANKRD34C, AMOT, SVIL, ERLIN2, LGR5, GABRA6, BCHE, LIG4, KIAA0319, DHX16, CCDC121, ARID1A,
RPH3AL, DUSP26, KDM8, PEG3, SLC38A10, KCND3, SULF1, SP4, OBI1, PAPOLB, AJAP1, SFI1, CCPG1, TREM1, ADCY10, DIAPH3, RNF41, NKAPD1, MIER2, ZSCAN32, MMP1, TRIB3, PRC1, ADGRL4, ZSWIM1,
NCOR1, INTS8, GLS2, GDI2, PPFIA1, FRAT1, ZBTB6, LRRC47, NOX3, HAUS5, RBM42, ARGLU1, IL26, CHTOP, SLCO1B1, PRUNE2, KLHL20, LGR4, BST1, DUSP22, PTGDR, ZNF813, LMO7, TBL1XR1, OR2J3,
NID2, SERPINB2, TENM1, NUMA1, NR3C2, CRNKL1, USP3, FGF12, FXR2, ZNF492, TOX3, CALB1, LIN37, NPHP4, MSRB1, EIF3L, ZNF204P, TOPORS, MFAP1, IFT74, TIMELESS, CUL5, RPA4, DTWD1, SHMT2,
ZNF571, BRD8, DGKI, IGSF6, OGFOD2, MUC7, KIAA1549L, NR1H3, POLR1HASP, NLGN4Y, CFAP43, RAF1, P2RY13, ATP13A3, KPNA1, DIAPH1, ZNF254, ZNF248, YARS2, ARHGEF26, ARHGAP11A, CCDC144A, COL11A1, SCGN, CEP97,
MAP3K7CL, SOX11, SEMG1, FBXO4, VPS39, ABCA11P, FCN1, RAB11FIP2, CLEC4E, SORBS2, ZNF80

Decreased expression (333):
SCNN1B, PFKFB4, OBSCN, CRYBB3, ARHGEF5, PHKG1, FRMD1, DNASE1L2, FZD8, HDAC11, GDPD3, TPSD1, GPR173, EZR, BTNL8, ADPRH, MAP3K19, PDCD1, PXMP4, HNF1B, PRR34, ZBTB24, CCL22, FRMD4A, GBX1,
TP53TG1, KCNJ9, HEYL, GRIN1, C6orf15, HS6ST1, SMPD2, ACSF2, SLC6A7, SAMD4B, GRIK4, CD1A, ABCG4, CDCA4, IER5, FGF6, MBTD1, NKAIN1, ANO10, FBLN5, APOE, OSBPL7, RPL3L, TAF6L, CLDN18,
MYCNOS, KLHL1, OCA2, MAP3K10, TREX2, ITPKC, DKK4, ANKRD40, HPSE2, RIMS2, COX5A, GJB4, MCUR1, SEMA6D, DNAH3, KANK3, TREM2, UGCG, ODF1, ADGRL3, RASGRF1, TULP1, ATP2C2, CRYBB2, MOB3B,
GPRC5B, IL17RC, HOXB1, VGLL1, POM121L2, CCNK, DNAAF8, TYRP1, RELB, BMP4, CDSN, ZNF639, CIDEA, OVOL1, MTRR, FRAS1, RB1, RNASET2, MAPK3, SLC6A4, CST6, HTR1B, BAG1, PDZD2, TMSB10,
KANSL3, TRPV4, STOM, KMT2D, WNT16, PYY, HROB, PYY2, RGS6, PLA2G10, PIGT, DBH, HABP4, MOXD1, MTNR1A, PCDHB3, GPAA1, OSMR, WNT11, SLC17A5, NPHS1, NPY6RP, PMS2P5, SCN5A, PTCH2,
CHRNA9, STRA6, CBR3, GJC2, YWHAB, ERN2, LOC202181, SLC5A5, AVP, TCTN1, KCNIP2, NFKBIE, SIGLEC8, ERVMER34-1, SLC35D2, WWC1, ARR3, RAMP3, CDKL2, ADGRB1, NEUROG3, TFCP2L1, OR1F2P, PNMT, LMX1B,
VWA7, TMSB4Y, SHC3, PSORS1C2, ALDH3B2, MYL9, CACNA1F, GPR143, DGCR6L, NPFFR1, ADAM11, NOCT, MARCHF6, DRICH1, CHRM4, DHX58, AVPR1A, NECAB3, MAGT1, GPM6B, GRM4, BBLN, NCR2, MKRN3, WNT7A,
NPIPB3, LAPTM5, ASAP3, CST8, HRH2, TRH, KCNJ5, PODNL1, FKBP1B, GPRC5A, TPSG1, VPS53, FZD9, RPL14, RPL23AP32, FABP7, MBL1P, LETM1, CNTN2, GSN, ADORA3, CA7, RBPJL, SSX3, NBR2,
HAUS7, CATSPERZ, ST7L, RFTN1, TMEM143, SGCE, ACSM1, C3orf36, FNDC8, ATF6B, IL22RA1, DBNDD1, LENEP, FCGBP, PIP5K1B, KLK12, FLVCR2, SLC66A1, NPAS1, PAX7, SLC5A2, SLC22A14, LHX5, KCNQ2, TEX13B,
EML4, LGALSL, SLC6A13, PPP6C, TOM1L2, NPPC, RANBP17, PDE6G, PHF11, HYI, TSPAN1, PCDHA5, PXMP2, ACE, KPLCE, NCK2, NAAA, MIA, PRRG3, ARSA, WNT8B, PIK3C2B, AGER, ARSD, SNX29,
SERPINA3, CHPT1, CAMK1, PRRG2, PSPN, RUNX3, KCNAB3, CLDN17, SLC35H1, COQ10B, TEX10, GPRIN2, PSCA, DPM2, RHOH, SPIDR, CLDN11, FKBP5, LINC01565, INHA, GGT5, PPP2R1A, TWIST1, DENND1C, PLA2G4A,
ACSS3, LRRC75B, GUCY1B2, MATN4, HSD17B2, KLK14, RAB40AL, NTSR1, AGO2, FBXW2, SYK, MCC, PCDHB1, CRHR2, ADAMTS13, SCNN1A, MYCN, BIRC3, SLC13A2, B3GNT3, CDK16, DIO2, SLC6A9, CSF3, C11orf16,
EDA2R, CHRNB2, ABCC3, NKX2-5, CRYBB1, KRT83, DNAJA4, MPV17, ARHGEF10, EBI3, TAOK1, PTGER1, LY6G6C, AMHR2, GFUS, GRIA1, SPINK5, TMEM243, OLA1, FBXO22, POMT2, MYH6, GDPD2, YIPF2, RAB5IF,
EPAS1, SSTR3, MRPS16, ESPN, TSPO2, CAPN3, BRME1, MLN
